Organism: Homo sapiens
Source: Enrichr library RummaGEO DrugPerturbations 2025
Set type: genes differentially expressed after treatment with a drug or compound
Resource: https://rummageo.com/

Up-regulated or higher (901):
ABCC3, ABI2, ABL2, ABLIM3, ACBD3, ACER3, ACHE, ACOT9, ACSF2, ACSL4, ACTR10, ADAM17, ADCY7, ADO, ADORA2B, AFAP1, AGAP1, AGFG1, AGO2, AHNAK, AHNAK2, AHR, AHSA1, AIFM2, AIRIM,
AJUBA, AK1, AKAP12, AKT3, ALCAM, ALDH1A3, ALDH5A1, ALDH7A1, AMIGO2, AMMECR1L, AMOTL1, AMOTL2, ANKLE2, ANKMY2, ANKRD13A, ANKRD13C, ANKRD40, ANO6, ANTXR1, ANTXR2, ANXA10, ANXA2, ANXA3, ANXA5, ANXA7,
AP3M1, AP3S1, AP4E1, APCDD1L, APLP2, APOL6, APP, ARAP3, ARCN1, AREG, ARHGAP29, ARHGAP31, ARHGEF28, ARHGEF3, ARIH2, ARPC1A, ARPC1B, ARPC2, ARPP21, ASAP1, ASAP2, ASPH, ASXL1, ATG12, ATG14,
ATP2A2, ATP5PO, ATP6V0A2, ATP6V1C1, ATP8B2, ATXN7L3, AURKA, AZIN1, B2M, B3GNT2, B3GNT3, BACE1, BACE2, BAG2, BCAR3, BDNF, BHLHE40, BIRC2, BMAL2, BNC1, BNC2, BOD1, BRINP2, BTBD3, BTBD7,
BTN2A1, BZW2, C12orf75, C13orf42, C14orf39, C1orf174, C1R, C2CD2, C5, C8orf76, CACHD1, CACUL1, CALHM3, CALM1, CALU, CANX, CAP1, CAPN2, CASP4, CAV1, CAV2, CBL, CBX1, CCDC50, CCDC6,
CCDC69, CCDC9B, CCL26, CCN2, CCND1, CCNJ, CCNJL, CCNY, CCRL2, CCT4, CCT5, CD24, CD44, CD55, CD59, CDC50B, CDCP1, CDH11, CDH2, CDK13, CDK6, CDKN3, CEACAM6, CEMIP2, CENPL,
CEP170, CEP41, CEP85, CERK, CFL2, CGAS, CGRRF1, CHCHD3, CHRNA3, CHST15, CHST2, CIART, CKS1B, CLCF1, CLIC4, CLINT1, CLIP2, CLMP, CLPTM1, CNIH1, CNN3, COL12A1, COL4A1, COL5A2, COL6A3,
COPA, CORO1C, COX11, COX16, CPA4, CPLX2, CPVL, CRABP1, CREM, CRIM1, CRY1, CSTB, CSTF2T, CTNNB1, CTNND2, CTPS1, CTSC, CTSZ, CXCL5, CYRIB, DAB2, DCAF13, DCAF4, DCAF5, DCBLD2,
DCP1A, DDB1, DDIT3, DECR1, DENND3, DENND5A, DERL1, DERL2, DESI2, DIABLO, DIP2B, DKK1, DLX1, DNAJB1, DNAJB11, DNAJB6, DNAJB9, DNAJC9, DNM1, DOCK10, DOCK4, DOCK5, DPAGT1, DPF3, DPP4,
DPY19L1, DPYD, DPYSL3, DR1, DTL, DUSP4, DUSP5, DUSP6, DYNC1H1, DYRK2, DYRK3, E2F3, EDEM1, EFEMP1, EGFR, EHD4, EIF1AD, EIF2AK2, EIF2D, EIF2S1, EIF3H, EIF4EBP2, ELOA, ELOC, EMP1,
EN1, ENO2, ENOX2, ENY2, EPAS1, EPB41L2, EPB41L3, EPDR1, EPGN, ERC2, ERH, ERO1A, ERRFI1, ESYT2, ETS1, ETS2, EVA1C, EXD2, EXO1, EXT1, EXT2, F2R, FABP4, FAF2, FAM107B,
FAM131B, FAR2, FARP1, FBLN1, FBN2, FBXO34, FBXO45, FERMT1, FERMT2, FEZ2, FGF14, FGFBP1, FHL2, FIP1L1, FKBP1A, FKBP9, FLNB, FMNL2, FMNL3, FNDC3B, FOXL1, FRMD6, FST, FSTL1, FTSJ3,
FUCA2, FUT8, GABBR2, GADD45A, GALNT10, GALNT6, GBE1, GCLC, GFPT2, GJA3, GJD3, GLIPR1, GLRB, GLRX, GNA12, GNA13, GNB1, GNE, GNG11, GNG12, GNPAT, GNPNAT1, GOSR2, GPATCH8, GPBP1L1,
GPC4, GPR176, GPRC5A, GPX8, GSDMD, HAS3, HAUS2, HBEGF, HDAC9, HDGFL3, HEY1, HHLA1, HIPK2, HLA-E, HMGA2, HMOX1, HMSD, HNRNPAB, HOXD13, HP1BP3, HRNR, HSP90AB1, HSPA13, HSPA5, HSPA6,
HSPA8, HTATIP2, HYLS1, IDH3B, IDS, IFFO2, IKBIP, IL13RA1, IL18, IL27RA, IL6, IL7R, ILF2, INHBB, INSYN2B, IP6K1, IPO5, IQCJ, IQGAP1, IRS1, IRX2, ITGA6, ITGB1, ITGBL1, ITPRIPL2,
JAG1, JAK1, JMJD6, KANK1, KANSL1, KAT6B, KATNAL2, KCMF1, KCNH8, KCNJ12, KCNMA1, KCTD14, KDELR2, KDELR3, KDM1A, KDM4D, KDR, KHDRBS3, KLF10, KLF5, KLHL20, KLHL5, KPNA1, KRCC1, KRT84,
KRTAP2-3, L3HYPDH, LAMB1, LAMC2, LAPTM4B, LDHA, LDHB, LDLRAD3, LHFPL2, LIF, LINGO2, LMAN2L, LMBR1, LMO7, LPAR1, LRCH1, LRRC15, LRRC38, LRRC66, LRRC8C, LSG1, LSM12, LTBP1, LTBP3, LUZP1,
LXN, MACC1, MAGEH1, MAL2, MALL, MAN1A1, MAP1LC3B, MAP3K20, MAP3K9, MAP4K4, MAPK13, MAPRE1, MARCHF4, MATN2, MAX, MBNL1, MCFD2, MCL1, MECOM, MECP2, MED13L, MED20, MED6, MEIS2, METTL13,
MGAT5, MGLL, MICAL2, MICB, MIMS1, MKRN2, MMP14, MNAT1, MOB1A, MOK, MOSPD1, MPG, MPRIP, MRC2, MRPS10, MSANTD3, MSN, MSRB3, MST1R, MTCL1, MTERF3, MTHFD1, MXRA7, MYCBP2, MYL12A,
MYL12B, MYO10, MYO1B, MYO7B, MYOF, MYPN, NAA50, NALF1, NAV2, NBPF3, NCAPG, NCBP2, NCEH1, NDST2, NDUFAB1, NEFL, NFE2L3, NID1, NIPA1, NMT1, NMT2, NNMT, NNT, NOL10, NOM1,
NOTCH2, NPAS2, NPC2, NPNT, NPTN, NQO1, NRBF2, NRK, NRP1, NT5DC3, NTSR1, NUAK1, NUP153, NUP37, OCRL, OSBP2, OSBPL10, OSBPL1A, OSBPL3, OSBPL6, OSMR, OXNAD1, OXTR, P2RY2, P3H2,
P4HA1, P4HA2, PABIR2, PALM2AKAP2, PAPSS2, PARD3, PARP14, PARVA, PCDHA11, PCNP, PDCD1LG2, PDE1C, PDE4DIP, PDHA1, PDIA6, PDLIM1, PDPR, PEAK1, PEG10, PFN2, PGK1, PGM1, PHF19, PHKA1, PHLDA1,
PHLDB2, PHTF1, PID1, PIGH, PIP4K2A, PIP5K1A, PKIA, PKP1, PLAUR, PLCE1, PLCL2, PLCXD2, PLEKHA2, PLEKHF2, PLIN2, PLK2, PLP2, PLPBP, PLPP4, PLS3, PLXNA4, PM20D2, PNMA1, PNO1, PODXL,
POGLUT3, POLR1D, POLR2K, POLR3A, POLR3C, PPARG, PPARGC1B, PPIL1, PPME1, PPP1R15B, PPP2R5E, PPP3CA, PPP3CB, PPP4R1, PPTC7, PRCP, PRDM5, PRDM8, PRDX5, PRKAB2, PRKAG2, PRKAR1A, PRKCA, PRNP, PROCR,
PRR11, PRRC2C, PRSS23, PSEN1, PSMD14, PTDSS1, PTGER1, PTK2, PTP4A2, PTPN11, PTPN14, PTPN21, PTPRK, PTPRM, PWP1, PXDN, PXMP2, PYDC1, PYGL, QKI, QTRT2, RAB12, RAB21, RAB23, RABGEF1,
RAD18, RAN, RAP2A, RAPGEF2, RASSF8, RBBP5, RBFOX2, RBM12, RBMS2, REEP3, RELT, REPS1, RGL3, RGS2, RHEB, RHOA, RHOBTB3, RIN2, RIPK1, RNASE1, RND3, RNF114, RNF115, RNF182, RNF216,
RNF8, RRP1B, RTF2, RTN4, RTRAF, RUNX1, RUSC2, S100A10, S100A13, SAMD4A, SAMD8, SAMD9L, SAR1A, SATB1, SAV1, SBDS, SCAF4, SCARA5, SCCPDH, SCD5, SCN8A, SCRN1, SDE2, SEC14L1, SEC14L3,
SEC24C, SEH1L, SENP1, SENP2, SENP5, SEPTIN10, SERP2, SERPINB5, SERPINB8, SERPINE2, SERTAD2, SETD3, SFPQ, SH2B3, SH3GLB1, SH3KBP1, SH3PXD2A, SH3TC2, SHCBP1, SHISA3, SIDT1, SIK3, SIM2, SIPA1L1, SIRPB1,
SIX1, SLC16A1, SLC20A1, SLC23A1, SLC25A14, SLC25A21, SLC2A10, SLC35B1, SLC35F2, SLC36A4, SLC39A14, SLC39A9, SLC46A3, SLC49A4, SLC4A11, SLC6A6, SLFN13, SLIT2, SLITRK4, SLPI, SLTM, SMAD3, SMARCA1, SMARCC1, SMG8,
SMOX, SMURF1, SMURF2, SNAI2, SNAPC1, SND1, SNRK, SNRPB2, SNX7, SORL1, SOS1, SOWAHC, SOX7, SP100, SPAG16, SPAG9, SPATS2L, SPIRE1, SPOCK1, SPRED1, SPRED3, SPRING1, SPRY4, SPTBN1, SRGAP1,
SRGN, SSPN, ST6GAL2, STARD13, STAT6, STAU1, STC2, STK17A, STK26, STK38, STMN3, STOM, STX1A, STYX, SUPV3L1, SVIL, SWAP70, SYF2, SYNJ2, SYNM, TACC1, TAGLN2, TCEA3, TCF15, TEAD1,
TENT4A, TERF1, TES, TEX10, TFDP1, TFF1, TFG, TGFA, TGFBR2, THAP12, THBS1, THSD4, TIMP2, TIPARP, TM4SF1, TMED7-TICAM2, TMEM101, TMEM131, TMEM200C, TMEM39A, TMEM43, TMEM50A, TMEM64, TMPRSS4, TMSB4X,
TMT1B, TMTC1, TMUB2, TMX1, TNFRSF10A, TNFRSF11A, TNFRSF21, TNNC1, TNPO3, TNS3, TNS4, TP53I3, TPD52L2, TPM3, TPM4, TRAF6, TRAM1, TRIM44, TRIO, TRIP12, TRMT6, TSC22D1, TSC22D2, TSLIG3A, TSPAN3,
TSPAN5, TSPAN6, TTC27, TTC4, TTI1, TTL, TTLL11, TUBA1A, TUBGCP4, TUFT1, TWIST2, TXNDC5, TXNRD1, UBASH3B, UBC, UBE2D3, UBE2QL1, UBE2Z, UBE3C, UBP1, UBR4, UBXN2A, UGCG, UGDH, URB2,
USP12, UST, UTP20, UXS1, VAMP3, VCF1, VCL, VDAC2, VIM, VOPP1, VTI1B, WASHC2A, WDR20, WLS, WNT3, WNT5A, WNT9A, WTIP, WWC2, WWTR1, XK, YKT6, YME1L1, YOD1, YWHAQ,
YWHAZ, YY1, ZBTB2, ZC3H12C, ZFAND2A, ZFHX4, ZFP36L1, ZFP91, ZFYVE1, ZNF185, ZNF22, ZNF26, ZNF281, ZNF317, ZNF329, ZNF473, ZNF532, ZNF623, ZNF697, ZNF699, ZNF706, ZNF707, ZNFX1, ZPR1, ZSWIM8,
ZWINT

Down-regulated or lower (567):
GSR, NXF2B, FAM174B, ARVCF, BLMH, SOAT2, HOOK2, FHDC1, GAGE13, FA2H, NIPSNAP3A, EFNA3, HOXC6, SEPTIN3, SARS2, NEURL1B, ALDH9A1, ETV1, MTARC1, HMGCS2, UCK1, SDSL, SCARB2, DBT, ADH1C,
NFIA, COG4, CCT6B, MMP15, TK2, MYO6, GALNT11, RAB6C, ATIC, USP3, YPEL2, ATP2C2, CCDC117, FBXL5, VIPR1, MPP3, HNRNPA1, WTAP, MED28, NSMAF, DEPTOR, PLA2G4F, MED29, IL17RB, TPD52L1,
PPP2R2C, ATXN3, IDH1, PPP1R7, PLPP1, CYFIP2, CARD16, ABAT, NPR2, MOGAT3, DCAF12, ATP5F1A, CDK19, COQ7, ALDH6A1, CGNL1, CREB3L4, CELSR2, DERL3, AMACR, KLHL1, HGSNAT, CCDC60, ASH2L, LAMC1,
GLB1L, PPP3CA, CLDN7, SHTN1, SEL1L3, PRKAR2B, STEAP1, LTF, GLYAT, PIGV, ZFHX3, HADH, CCNB1, ZNF502, NALF2, BCL6, PARN, FDFT1, CPT2, RAB11A, PIR, SORD, ZNF595, NEK6, PCDHB15,
ST6GALNAC1, AREG, DPYSL5, LONP2, HDDC3, C19orf12, KLKB1, AP1M2, RFX5, FAF1, UGT2B15, GTF2H2, PTK2B, DGKB, PIGG, MYL5, PDZK1IP1, NETO1, NUP93, FOXA1, SLPI, C1orf21, ARRB1, DHRS13, RPL22L1,
BBS2, SLC43A1, FTCDNL1, FBXL17, ARRDC1, ERLIN2, REPS2, MTERF4, PLEKHB1, LRIG1, C8orf48, TANC1, SHROOM3, INTS10, DUSP16, NAAA, BSPRY, OCIAD1, TMEM59L, SP8, NTS, MTHFR, PLPP6, INSIG1, ARSG,
TP53, SPATA13, MIMS2, PCK2, MIPEP, ZFP37, IL1R1, MTG1, TRDN, PTPN6, EIF3L, SLC4A4, CD9, TMEM8B, VPS35L, EIF4B, ELAC2, KIAA0319L, PPP1R14C, TOM1, ZNF648, KLK15, CAMSAP1, CCDC134, MRRF,
ATP11A, GSTA1, SPECC1L, ANK3, MAGEA3, DGLUCY, CORO2A, RPP25L, CHRD, EFCC1, DDIT4, NLGN4X, CDK20, BEX2, CDCA3, NEK9, ACADSB, ATP1B3, RLN2, COQ9, ARHGAP6, NKD1, CYB5D1, ALDH2, FAM234B,
PARP12, FECH, TMEM125, SSBP3, DCP1B, BBS4, CLMN, CDYL2, CIPC, PSD4, PLXNB3, TMT1A, STK39, PDCD2, MAPT, SCNN1A, PKNOX2, EHF, MRFAP1, PEX7, RNF128, CXXC5, ADAT1, RAB6B, KIAA1217,
SLC31A1, BTG2, RPL17-C18orf32, ETFA, TMEM210, CDPF1, SACK1F, TTR, EPHA7, CNDP2, GLP1R, ACAD9, ACSL1, ARSD, ZSWIM7, RCBTB1, GLRX2, MIER2, SMCO4, AADAT, TBC1D30, MPZL3, PODXL2, ZBTB16, TSC22D3,
FZR1, PEG3, NDRG2, CDHR5, GABRQ, MAGEA4, FYRD1, ABCB6, SLAIN1, NOLC1, ELMO3, ACKR3, OR51E1, RDH11, MCCC1, GAGE12F, TULP4, SLCO2A1, HPS4, ADAMTS1, SRR, CCDC57, SREBF1, CRYL1, CHDH,
SARM1, ANKRD54, MICU1, ERBB3, ARHGAP18, UBE2E2, TMEM80, MRPS14, RBM47, TLCD2, SRSF8, SLC45A3, LIMCH1, VPS25, RUNDC1, POU2AF3, TNFRSF19, SLC2A12, EPPK1, ELOVL7, TXNDC15, EPHA6, RIMS4, UGT2B28, LPAR3,
PHKB, HOMER2, PCDHGB1, JAG2, OSTF1, DHRS7, DOP1B, TXNIP, PIK3R3, PHAF1, GTF2H2C, THEM4, RSAD1, PSAT1, FRK, DAZAP2, TBX3, SNRPN, PLGRKT, ANP32A, SNUPN, CCNI, WDR73, GCNT1, HMG20B,
ACADS, DHFR, SLITRK3, GAGE12G, GLYATL1, ORMDL2, FOXRED2, STRBP, GYG2, MYH10, TMEFF2, NAALADL2, SPAG5, ARHGAP44, ARFGEF3, NUDT16, SLC26A1, SHROOM2, CDIP1, TOB1, MINDY2, CD4, ACACA, HLA-DMB, LITAF,
APH1B, CMTM4, MMACHC, GRK3, DHRS2, H6PD, IRX4, ESRP2, SCMH1, GSE1, ARG2, ZMYND8, UQCRC2, RGS3, MPP2, GRB10, ATP1B1, MRPL15, LOC102724560, NAPRT, CD163L1, SHMT1, LFNG, SFTPA2, CCNB2,
PCCB, RAB17, PLPP5, VCX, TSPYL4, CYB5A, SFXN2, SCD, GTF3C6, ZNF512B, PPCS, GRHL2, NUDT18, CFAP263, PRKD1, ZNF32, TEF, ABCC4, MRPS27, PPM1H, UVSSA, CTNNA1, GALT, GATA2, RPL34,
PPFIBP2, DCAF6, HOXB13, LRIG3, SMARCE1, MAGEC2, PSMB1, ODAM, VWF, GLE1, PDXDC1, SARAF, DIS3L, SPATA18, MCCC2, FANCF, RPL26, CENPN, MAGEA8, TFPI, GPT2, ARHGEF26, BECN1, ADAM7, HPR,
ADAM22, NCAPH, UGT2B11, NUDT2, RNF41, SLC22A3, RGS12, NEO1, SLC9A2, GRID1, TUB, CHTOP, ZBBX, LPCAT3, ICA1, C14orf132, SMIM14, SEMA6A, NKX3-1, MPHOSPH6, DRC4, CHCHD7, GK5, ASNS, SLC30A4,
BTG1, IRX3, WASHC3, CTSH, SSX4, RETREG1, C11orf71, TTI2, MPV17L, IRF6, SOX4, RFX6, PARP10, ZNF232, SYT4, STXBP5L, ENDOD1, NDN, RPS27L, GPR63, COL23A1, GREB1, NVL, CCDC125, NAT14,
FAM162A, PCDHB6, GSC, DTD1, ACSM1, RHOB, RAB11FIP4, H2BC21, CBLN2, RNASEL, MAGEA1, GOLM1, USP54, PACSIN2, CTDSPL, ANTXRL, DHCR24, CPT1A, PIK3R1, UGT2B10, PRR15L, NXF2, TAOK3, SELENBP1, MARVELD2,
RTN1, BDH1, RASSF3, ANKH, KDM6A, PTCRA, PPM1E, PLPP2, IGF2R, PLEKHH1, JPT2, FOLH1, TMEM268, SPRYD4, NECAP1, SLC6A17, RPS4Y1, SERINC5, PCDHGA3, MAOA, ZHX2, SLC44A4, UNC13B, NREP, ATP6V0A1,
GGCT, AP3S2, TSPAN14, CEP131, SRD5A3, MPC2, RAB29, EFNA1, SNN, FAM86B1, STEAP2, THNSL2, ACP3, UBXN8, TP53INP1, MANSC1, CTSV, BTBD9, ABHD4, ELMO2, CGN, ENTPD5, PTCH1, SMPD2, ZNF471,
ABHD2, GLB1L2, FBXO25, HACD3, RALGDS, TMPRSS2, C1RL, WDR7, MAGEF1, NT5DC1, ENTR1, FBXL22, TOX4, LRFN2, KIF1B, SESN1, EFNA5

Gene set: GSE48812 2 V 1 SULFORAPHANE HUMAN
Study: GSE48812
